Organism: Homo sapiens
Source: Enrichr library LINCS L1000 Chem Pert
Set type: genes differentially expressed after treatment with a drug or compound
Resource: https://clue.io/

Up-regulated or higher (58):
- ABHD2 (abhydrolase domain containing 2, acylglycerol lipase)
- ACAA2 (acetyl-CoA acyltransferase 2)
- ADAM17 (ADAM metallopeptidase domain 17)
- AK2 (adenylate kinase 2)
- AKIRIN2-AS1
- AKR7A3 (aldo-keto reductase family 7 member A3)
- ALG12 (ALG12 alpha-1,6-mannosyltransferase)
- ANXA11 (annexin A11)
- ARF6 (ARF GTPase 6)
- ATP2B3 (ATPase plasma membrane Ca2+ transporting 3)
- ATRAID (all-trans retinoic acid induced differentiation factor)
- BAHCC1 (BAH domain and coiled-coil containing 1)
- BAIAP2 (BAR/IMD domain containing adaptor protein 2)
- BCLAF1 (BCL2 associated transcription factor 1)
- BHLHE40 (basic helix-loop-helix family member e40)
- BMP10 (bone morphogenetic protein 10)
- BUB1 (BUB1 mitotic checkpoint serine/threonine kinase)
- C2 (complement C2)
- CAPN10 (calpain 10)
- CCDC170 (coiled-coil domain containing 170)
- CDC40 (cell division cycle 40)
- CDK17 (cyclin dependent kinase 17)
- CEP104 (centrosomal protein 104)
- CHD8 (chromodomain helicase DNA binding protein 8)
- CHRNA4 (cholinergic receptor nicotinic alpha 4 subunit)
- CITED2 (Cbp/p300 interacting transactivator with ED-rich tail 2)
- CLDN15 (claudin 15)
- COL4A1 (collagen type IV alpha 1 chain)
- COPZ1 (coat protein complex I subunit zeta 1)
- CRYZ (crystallin zeta)
- CTBS (chitobiase)
- CTDSPL (CTD small phosphatase like)
- CTTN (cortactin)
- CYP2R1 (cytochrome P450 family 2 subfamily R member 1)
- DRAM1 (DNA damage regulated autophagy modulator 1)
- ELAC2 (elaC ribonuclease Z 2)
- FAM149B1 (family with sequence similarity 149 member B1)
- FZD1 (frizzled class receptor 1)
- GYG2 (glycogenin 2)
- HSF4 (heat shock transcription factor 4)
- ILK (integrin linked kinase)
- KCNF1 (potassium voltage-gated channel modifier subfamily F member 1)
- LAMP5 (lysosome associated membrane protein 5)
- LRP2 (LDL receptor related protein 2)
- MACF1 (microtubule actin crosslinking factor 1)
- MBNL1 (muscleblind like splicing regulator 1)
- NEMP1 (nuclear envelope integral membrane protein 1)
- NFX1 (nuclear transcription factor, X-box binding 1)
- OTOF (otoferlin)
- OXCT1 (3-oxoacid CoA-transferase 1)
- PIGB (phosphatidylinositol glycan anchor biosynthesis class B)
- PROS1 (protein S)
- RPN1 (ribophorin I)
- SPDL1 (spindle apparatus coiled-coil protein 1)
- TAF10 (TATA-box binding protein associated factor 10)
- ZNF443 (zinc finger protein 443)
- ZYX (zyxin)
- ZZEF1 (zinc finger ZZ-type and EF-hand domain containing 1)

Down-regulated or lower (87):
ABAT, ABCG1, ACOX3, ACTB, ADAMTS7, AGK, ALDH18A1, ALDH6A1, ALDOA, ALDOC, ALX1, ANK2, APBA3, ARID3B, ARL4C, ATP8B4, ATXN10, BBLN, BCL6, BHMT2, BLK, CASKIN2, CCDC92, CD3G, CD7,
CD81, CDC14A, CDK4, CDKN1A, CES3, CHTOP, CLEC1B, CLEC5A, CLN3, CNOT4, COMT, DAPK3, DCAF11, DECR1, DHX9, DUSP3, DUT, EFNA4, EP300, ERBB2, EVA1B, FAM117A, FAM120A, FDPS, FGF18,
FLAD1, GNAO1, GREM1, GRIN1, HUNK, HUS1, IL1A, IPO7, IRF5, KIAA0894, LAGE3, LRRC41, LSR, MNAT1, MTCL1, MYL9, NALF2, NT5DC2, PGGHG, PLSCR1, PPFIBP2, PPIA, PREPL, PTMA, PTPRC,
RALA, RTN3, SPICE1, SYPL1, TACC2, TM9SF3, TMEM109, TMEM267, TOPBP1, WIPI1, YRDC, ZNF329

Gene set: CPC013 MCF7 24H-s1362-10.0
